# JAK-STAT

Organism: Mus musculus
Source: PROGENy, top 500 responsive genes
Method: consensus signature learned from many pathway perturbation experiments; genes are ordered by significance

Genes that rise when the pathway is active (363):
- Oas1a: weight 15.03
- Herc6: weight 8.77
- Oas3: weight 10.62
- Plscr1 (phospholipid scramblase 1): weight 8.48
- Rigi: weight 12.97
- Rsad2: weight 22.90
- Ifi44: weight 12.45
- Oas2: weight 9.62
- Ifi35: weight 10.60
- Samhd1: weight 7.13
- Isg15 (ISG15 ubiquitin-like modifier): weight 20.04
- Nmi: weight 7.43
- Usp18: weight 12.18
- Ifit3: weight 20.59
- Eif2ak2 (eukaryotic translation initiation factor 2-alpha kinase 2): weight 5.72
- Xaf1: weight 8.78
- Mx2: weight 19.38
- Bst2: weight 8.10
- Ifih1 (interferon induced with helicase C domain 1): weight 8.35
- Slc25a28: weight 3.93
- Shfl: weight 5.48
- Rtp4: weight 9.45
- Tdrd7: weight 6.57
- Ube2l6: weight 8.22
- Batf2 (basic leucine zipper transcription factor, ATF-like 2): weight 8.61
- Oasl1: weight 12.71
- Lap3: weight 7.38
- Slc15a3: weight 4.26
- Irf7: weight 8.07
- Dhx58: weight 4.91
- Adar: weight 3.87
- Parp14: weight 6.40
- Tmem62: weight 2.31
- Trim14: weight 3.04
- Rnf114: weight 2.49
- Tap2: weight 3.59
- Parp9: weight 8.72
- Phf11: weight 3.86
- Phf11a: weight 3.86
- Tap1 (transporter 1, ATP-binding cassette, sub-family B (MDR/TAP)): weight 9.78
- Psmb8: weight 5.87
- Trim38: weight 3.49
- Parp12: weight 6.94
- Cmtr1: weight 2.78
- Ogfr: weight 2.04
- Myd88: weight 4.30
- Tmem140: weight 5.11
- Cmpk2: weight 15.93
- Lamp3: weight 9.97
- Nlrc5: weight 6.55
- Prkd2: weight 2.16
- Gbp7: weight 8.08
- Gbp3: weight 8.08
- Cyp2j6: weight 2.09
- Trim25: weight 3.41
- Znfx1: weight 6.50
- Dtx3l: weight 8.36
- Cnp: weight 2.96
- Casp4: weight 2.43
- Il22ra1: weight 1.82
- Trim69: weight 3.17
- Tlr3: weight 4.43
- Cxcl9: weight 10.70
- Wars1: weight 6.96
- Gmpr: weight 3.56
- Serping1: weight 3.25
- Tnfsf13b: weight 4.96
- Jak2: weight 2.68
- Casp7: weight 3.43
- Aim2: weight 4.59
- Mlkl: weight 5.45
- Ankfy1: weight 1.49
- Il18bp: weight 1.49
- Trafd1: weight 2.63
- Blzf1: weight 1.96
- Bcl2l14: weight 2.12
- Themis2: weight 3.22
- Parp10: weight 1.84
- N4bp1: weight 2.29
- Il15: weight 4.24
- Stard5: weight 2.95
- Trim26: weight 2.20
- Zcchc2: weight 2.19
- Nub1: weight 1.86
- H2-T23: weight 3.65
- Socs1: weight 2.62
- Isg20: weight 6.95
- Tnfsf10: weight 8.61
- Ido1: weight 8.62
- Ly6e: weight 3.28
- Rec8: weight 1.17
- Tent5a: weight 3.44
- Ddo: weight 1.14
- Ifitm1: weight 3.83
- Ifitm3: weight 3.83
- Napa: weight 1.93
- Lgmn: weight 2.64
- Gtpbp1: weight 1.25
- Ppm1k: weight 2.98
- B2m: weight 2.19
- Dnpep (aspartyl aminopeptidase): weight 1.38
- Pnpt1: weight 5.93
- Gca: weight 2.42
- Lypd5: weight 1.54
- Hdx: weight 2.45
- Gbp4: weight 1.79
- Pdcd1lg2: weight 2.81
- Cd274: weight 7.43
- Tlk2: weight 0.96
- Mov10 (Mov10 RISC complex RNA helicase): weight 2.73
- Casp1: weight 3.20
- Il12rb2: weight 2.46
- Irf2: weight 2.90
- Tymp: weight 2.65
- Gbp5: weight 5.91
- Irf1: weight 8.01
- Ednra: weight 1.89
- Ctnnbl1: weight 1.32
- Nod2: weight 1.94
- Nod1: weight 1.13
- Cbr3: weight 2.21
- Sidt1: weight 1.63
- Btc: weight 1.55
- Stx17: weight 1.33
- Gnb4: weight 2.47
- Chmp5 (charged multivesicular body protein 5): weight 1.97
- Art3: weight 1.64
- Il15ra: weight 3.79
- Hapln3: weight 2.52
- Rbck1: weight 2.22
- Rbm11: weight 1.79
- Ceacam2: weight 2.27
- Irf8: weight 2.83
- C1s2: weight 3.25
- Usp42: weight 1.18
- Adprs: weight 2.36
- Casp8: weight 1.18
- Pcgf5 (polycomb group ring finger 5): weight 1.70
- Gbp2: weight 5.25
- Fbxo6: weight 3.28
- Rabgap1l: weight 1.18
- Wdr25: weight 1.04
- Msrb1 (methionine sulfoxide reductase B1): weight 2.25
- Duoxa2: weight 1.23
- Ubd: weight 4.09
- Trim40: weight 1.29
- Fzd5: weight 1.53
- Mak: weight 0.95
- C2: weight 0.81
- Spats2l: weight 2.10
- Zbtb42: weight 1.72
- Gsdmd: weight 1.46
- Cd38: weight 2.46
- Vamp5: weight 1.38
- Ace2: weight 1.66
- Rubcn: weight 0.85
- Il7: weight 2.13
- Cndp2: weight 1.17
- D3Ertd751e: weight 1.24
- Scarb2: weight 1.16
- Ehd4: weight 1.70
- Psmb10: weight 3.35
- Ndufa9: weight 1.39
- Mcub: weight 1.94
- Ackr4: weight 1.60
- Tmem106a: weight 1.49
- Tasl: weight 1.15
- Shisa5: weight 1.57
- Phactr4: weight 1.69
- Ctss: weight 3.05
- Snx6: weight 1.33
- Mob3c: weight 2.42
- Ubqlnl: weight 0.82
- Rnf31: weight 0.98
- Etv6: weight 1.41
- Stk3: weight 0.95
- Ripk2: weight 2.50
- Procr (protein C receptor, endothelial): weight 1.95
- Psme2: weight 4.54
- Rnf19b: weight 3.47
- Serpinb1a (serine (or cysteine) peptidase inhibitor, clade B, member 1a): weight 1.73
- Hsh2d: weight 2.20
- Cd74: weight 1.82
- Abhd16a: weight 0.89
- Nudcd1: weight 2.27
- Asphd2: weight 1.75
- Uba6: weight 0.96
- Stap1: weight 1.22
- Cxcl10 (C-X-C motif chemokine ligand 10): weight 15.33
- Psma4: weight 1.47
- Psma3: weight 1.24
- Ticam1: weight 1.34
- Usf1: weight 1.02
- Pik3ap1: weight 1.94
- Dnaja1: weight 2.25
- Atp10a (ATPase, class V, type 10A): weight 1.14
- Dcp1a: weight 1.63
- Psme1: weight 2.29
- Angptl1: weight 1.22
- Lmo2: weight 1.65
- Rp2: weight 1.13
- Dynlt1: weight 1.69
- Bcl2l13: weight 0.82
- Gtf2b (general transcription factor IIB): weight 1.49
- Azi2: weight 1.04
- Steap4: weight 2.14
- Parp8: weight 1.23
- Lyn: weight 1.99
- Sbno2 (strawberry notch 2): weight 1.00
- Otud4: weight 1.01
- Frmd4b: weight 0.90
- Rfx5: weight 1.44
- Gng5: weight 1.09
- Pglyrp4: weight 0.79
- Sclt1: weight 1.45
- Psma2: weight 1.10
- Lrrc3: weight 0.83
- Tapbpl: weight 1.65
- H2-Q7: weight 3.75
- H2-Q10: weight 3.75
- H2-D1: weight 3.75
- Ints12: weight 1.13
- Sco2: weight 1.45
- Cand2: weight 0.65
- Pi4k2b: weight 4.14
- Socs3: weight 1.91
- Arhgap20: weight 0.92
- Mycbp2: weight 0.97
- Il1rn: weight 1.99
- Scyl3: weight 1.22
- Nbn: weight 1.60
- Nectin2: weight 1.08
- Ubfd1: weight 0.89
- Ccdc68: weight 1.29
- Bak1: weight 1.34
- Patl1 (protein associated with topoisomerase II homolog 1 (yeast)): weight 1.32
- Cgas: weight 1.46
- Cldn23: weight 1.00
- Csnk1g1: weight 0.75
- 9530068E07Rik: weight 0.94
- Flt3l: weight 1.00
- Ttc39b: weight 1.24
- Mab21l2: weight 0.80
- Slc6a14: weight 1.69
- Fbxo39: weight 0.59
- Ankrd22: weight 2.18
- Vps9d1: weight 0.91
- Spsb1: weight 1.71
- Slc38a5: weight 2.03
- Acsm5: weight 0.46
- Ccr8: weight 0.59
- Rbm43: weight 1.75
- Sptlc2: weight 0.84
- Apobec3: weight 0.69
- Ccnd3: weight 1.21
- Crem: weight 1.33
- Card11: weight 0.70
- Lrrtm2: weight 0.79
- Ttc38: weight 0.59
- Dapp1 (dual adaptor for phosphotyrosine and 3-phosphoinositides 1): weight 1.23
- Helb: weight 1.03
- Gpr180: weight 1.52
- Ifnlr1: weight 0.85
- Erap1 (endoplasmic reticulum aminopeptidase 1): weight 0.93
- Ifi30: weight 5.57
- Krt24: weight 0.71
- Mad2l1bp: weight 0.87
- Il36rn: weight 0.66
- Lrch2: weight 1.52
- Nnmt: weight 1.82
- Chrna6: weight 0.68
- Elf1: weight 1.38
- Ctso: weight 1.72
- Ppa1: weight 1.42
- Fam20a: weight 1.20
- Fas: weight 2.08
- Vsnl1: weight 1.32
- Hs3st1: weight 0.89
- Rala: weight 1.39
- H13: weight 0.79
- Parp4: weight 1.15
- Nos2: weight 0.51
- C1qc: weight 0.71
- Nat8: weight 1.75
- Nat8f5: weight 1.75
- Cd53 (CD53 antigen): weight 0.45
- Rhoc: weight 1.46
- Smg7 (SMG7 nonsense mediated mRNA decay factor): weight 0.51
- Kars1: weight 1.02
- Batf3: weight 1.26
- Or2a7: weight 1.02
- Acp2: weight 1.17
- Arhgef5: weight 0.70
- Cd40: weight 1.29
- Gpd2: weight 1.22
- Ighv1-72: weight 0.87
- Ighv1-61: weight 0.87
- Ighv1-62-3: weight 0.87
- Cdk18: weight 1.13
- Ifit1: weight 0.93
- Adprh: weight 0.67
- Ptpra: weight 0.65
- Rragc: weight 0.90
- Il12rb1: weight 0.40
- Smchd1: weight 0.90
- Krt23: weight 1.22
- Sqor: weight 2.15
- Defb29: weight 0.81
- Fasl: weight 0.76
- Mier1: weight 0.77
- Optn: weight 1.97
- Zfp672: weight 0.53
- Cd226: weight 0.62
- Sft2d2: weight 0.80
- Pla2g3: weight 0.66
- Pdgfra: weight 0.57
- Blvra: weight 0.75
- Best3: weight 0.44
- Ptpn2: weight 0.61
- Lnpep: weight 0.85
- Pgap1: weight 1.27
- Cd2ap: weight 0.75
- Itpkc: weight 1.37
- Parp3: weight 0.76
- Tmprss3: weight 1.05
- Cfb: weight 2.20
- Gpr171: weight 1.20
- Blnk: weight 1.65
- Cela3b: weight 0.44
- Liph: weight 1.01
- Elmo2: weight 0.74
- Il22: weight 0.67
- Il22b: weight 0.67
- Cxcl13: weight 1.46
- Gja4: weight 0.52
- Slc37a1: weight 0.67
- Icam1: weight 4.83
- Inpp1: weight 1.64
- Cd5l: weight 0.40
- Rsph6a: weight 0.43
- Tmem50a (transmembrane protein 50A): weight 0.98
- Mastl: weight 2.89
- Gldc: weight 1.17
- Klhl29: weight 0.48
- Abcd1 (ATP-binding cassette, sub-family D member 1): weight 0.64
- Usp33: weight 0.62
- Galnt3: weight 0.79
- Cebpd: weight 1.93
- Golm1: weight 0.74
- Max: weight 0.56
- Tbx21: weight 0.72
- Yeats2: weight 1.39
- Adamtsl4: weight 0.74
- Ets2: weight 1.63
- Tesk2: weight 1.06
- Gpr119 (G-protein coupled receptor 119): weight 0.82
- Fem1c: weight 1.16
- Xiap: weight 0.68
- Emc2: weight 0.93
- Dmrtc2: weight 0.52
- Tdo2: weight 1.00
- Plscr4: weight 1.94
- Hrh1: weight 1.13

Genes that fall when the pathway is active (137):
- Cln8 (CLN8 transmembrane ER and ERGIC protein): weight -1.25
- Cerk (ceramide kinase): weight -2.28
- Cftr (CF transmembrane conductance regulator): weight -0.73
- Aco1 (aconitase 1): weight -1.43
- Asb1 (ankyrin repeat and SOCS box-containing 1): weight -0.94
- Slc10a1 (solute carrier family 10 (sodium/bile acid cotransporter family), member 1): weight -0.76
- Dpep2 (dipeptidase 2): weight -1.23
- Sft2d3 (SFT2 domain containing 3): weight -0.87
- Cdhr3 (cadherin-related family member 3): weight -0.80
- Gys2 (glycogen synthase 2): weight -0.73
- Phf20 (PHD finger protein 20): weight -0.73
- Nfia (nuclear factor I/A): weight -1.42
- Zhx3 (zinc fingers and homeoboxes 3): weight -0.74
- Dsg1a (desmoglein 1 alpha): weight -0.86
- Dsg1c (desmoglein 1 gamma): weight -0.86
- Dsg1b (desmoglein 1 beta): weight -0.86
- Dsc1 (desmocollin 1): weight -1.31
- Cep97 (centrosomal protein 97): weight -1.01
- Tmem168 (transmembrane protein 168): weight -1.31
- Pdzd8 (PDZ domain containing 8): weight -1.31
- Atpsckmt (ATP synthase C subunit lysine N-methyltransferase): weight -1.41
- Klf12 (Kruppel-like transcription factor 12): weight -0.65
- Cdc14a (CDC14 cell division cycle 14A): weight -0.64
- Dnaaf11 (dynein axonemal assembly factor 11): weight -0.85
- Nudt3 (nudix hydrolase 3): weight -0.95
- Mphosph9 (M-phase phosphoprotein 9): weight -1.33
- Dync2h1 (dynein cytoplasmic 2 heavy chain 1): weight -0.88
- Appl2 (adaptor protein, phosphotyrosine interaction, PH domain and leucine zipper containing 2): weight -1.50
- Krt1 (keratin 1): weight -1.04
- Lhfpl7 (LHFPL tetraspan subfamily member 7): weight -0.96
- Hao2 (hydroxyacid oxidase 2): weight -0.46
- Adgra3 (adhesion G protein-coupled receptor A3): weight -0.98
- Eml5 (echinoderm microtubule associated protein like 5): weight -0.79
- Chd9 (chromodomain helicase DNA binding protein 9): weight -0.90
- Ptgdr (prostaglandin D receptor): weight -0.41
- Tgfbrap1 (transforming growth factor, beta receptor associated protein 1): weight -0.87
- Exph5 (exophilin 5): weight -0.95
- Zmynd11 (zinc finger, MYND domain containing 11): weight -0.74
- Chp2 (calcineurin-like EF hand protein 2): weight -0.49
- Ugt3a2 (UDP glycosyltransferases 3 family, polypeptide A2): weight -0.52
- Ugt3a1 (UDP glycosyltransferases 3 family, polypeptide A1): weight -0.52
- Hnrnpa0 (heterogeneous nuclear ribonucleoprotein A0): weight -0.98
- Cyren (cell cycle regulator of NHEJ): weight -0.99
- F13b (coagulation factor XIII, beta subunit): weight -0.56
- Lgi1 (leucine-rich repeat LGI family, member 1): weight -0.65
- S1pr1 (sphingosine-1-phosphate receptor 1): weight -0.93
- Prepl (prolyl endopeptidase-like): weight -1.02
- Rdh16 (retinol dehydrogenase 16): weight -0.58
- Rdh7 (retinol dehydrogenase 7): weight -0.58
- Casd1 (CAS1 domain containing 1): weight -0.77
- Zfp37 (zinc finger protein 37): weight -0.81
- Tat (tyrosine aminotransferase): weight -0.41
- Agap1 (ArfGAP with GTPase domain, ankyrin repeat and PH domain 1): weight -0.99
- Atm (ataxia telangiectasia mutated): weight -0.94
- Ccdc66 (coiled-coil domain containing 66): weight -0.91
- Arhgap35 (Rho GTPase activating protein 35): weight -0.71
- Pgap4 (post-GPI attachment to proteins GalNAc transferase 4): weight -0.83
- Prex2 (phosphatidylinositol-3,4,5-trisphosphate-dependent Rac exchange factor 2): weight -0.37
- Prm2 (protamine 2): weight -0.50
- Rnf166 (ring finger protein 166): weight -1.47
- Acot12 (acyl-CoA thioesterase 12): weight -0.64
- Nap1l1 (nucleosome assembly protein 1-like 1): weight -0.83
- Cdkl3 (cyclin dependent kinase like 3): weight -0.55
- Cep120 (centrosomal protein 120): weight -1.41
- Tfcp2l1 (transcription factor CP2-like 1): weight -0.99
- Crtap (cartilage associated protein): weight -0.87
- Avpr1a (arginine vasopressin receptor 1A): weight -0.28
- Stk33 (serine/threonine kinase 33): weight -0.71
- Cmtm4 (CKLF-like MARVEL transmembrane domain containing 4): weight -1.00
- Srd5a2 (steroid 5 alpha-reductase 2): weight -0.41
- Ptgr3 (prostaglandin reductase 3): weight -1.07
- Agtpbp1 (ATP/GTP binding protein 1): weight -0.92
- Esyt1 (extended synaptotagmin-like protein 1): weight -0.87
- Smo (smoothened, frizzled class receptor): weight -0.56
- Rimbp3 (RIMS binding protein 3): weight -1.65
- Slc22a3 (solute carrier family 22 (organic cation transporter), member 3): weight -0.65
- Irak1bp1 (interleukin-1 receptor-associated kinase 1 binding protein 1): weight -1.49
- Cfap47 (cilia and flagella associated protein 47): weight -0.44
- Nin (ninein): weight -0.59
- Eif3l (eukaryotic translation initiation factor 3, subunit L): weight -0.86
- Npy2r (neuropeptide Y receptor Y2): weight -0.32
- Spic (Spi-C transcription factor (Spi-1/PU.1 related)): weight -0.65
- Itsn1 (intersectin 1 (SH3 domain protein 1A)): weight -0.45
- Fabp4 (fatty acid binding protein 4, adipocyte): weight -0.77
- Man1a2 (mannosidase, alpha, class 1A, member 2): weight -0.59
- Ago1 (argonaute RISC catalytic subunit 1): weight -0.74
- Iqub (IQ motif and ubiquitin domain containing): weight -0.70
- Vps26b (VPS26 retromer complex component B): weight -1.01
- Pah (phenylalanine hydroxylase): weight -0.70
- Zfp770 (zinc finger protein 770): weight -0.89
- Jade1 (jade family PHD finger 1): weight -1.32
- Or5b21 (olfactory receptor family 5 subfamily B member 21): weight -1.03
- Insr (insulin receptor): weight -0.78
- Paip2b (poly(A) binding protein interacting protein 2B): weight -0.91
- Gcat (glycine C-acetyltransferase (2-amino-3-ketobutyrate-coenzyme A ligase)): weight -0.66
- Cdhr1 (cadherin-related family member 1): weight -0.46
- Vps13a (vacuolar protein sorting 13A): weight -0.72
- Krt2 (keratin 2): weight -0.60
- Rnf125 (ring finger protein 125): weight -1.38
- Ipp (IAP promoted placental gene): weight -0.75
- Actr1b (ARP1 actin-related protein 1B, centractin beta): weight -0.61
- Rnf130 (ring finger protein 130): weight -0.49
- Ppp3ca (protein phosphatase 3, catalytic subunit, alpha isoform): weight -0.93
- Lrig1 (leucine-rich repeats and immunoglobulin-like domains 1): weight -0.91
- Fan1 (FANCD2/FANCI-associated nuclease 1): weight -0.48
- Fitm2 (fat storage-inducing transmembrane protein 2): weight -0.97
- St18 (suppression of tumorigenicity 18): weight -0.32
- Drc2 (dynein regulatory complex subunit 2): weight -0.48
- Rpap2 (RNA polymerase II associated protein 2): weight -0.65
- Abcc9 (ATP-binding cassette, sub-family C member 9): weight -0.37
- Klrg1 (killer cell lectin-like receptor subfamily G, member 1): weight -0.57
- Angptl3 (angiopoietin-like 3): weight -0.38
- Bcl11b (B cell leukemia/lymphoma 11B): weight -0.81
- Ube4b (ubiquitination factor E4B): weight -0.89
- Ca7 (carbonic anhydrase 7): weight -0.37
- Tmem232 (transmembrane protein 232): weight -0.51
- Slc47a1 (solute carrier family 47, member 1): weight -1.02
- Prpf38b (PRP38 pre-mRNA processing factor 38 (yeast) domain containing B): weight -0.78
- Sorl1 (sortilin-related receptor, LDLR class A repeats-containing): weight -1.23
- Thnsl1 (threonine synthase-like 1 (bacterial)): weight -0.94
- Pcnx2 (pecanex homolog 2): weight -0.51
- Shisal2a (shisa like 2A): weight -0.52
- Hltf (helicase-like transcription factor): weight -1.34
- Rhobtb2 (Rho-related BTB domain containing 2): weight -0.71
- Tc2n (tandem C2 domains, nuclear): weight -1.07
- Arglu1 (arginine and glutamate rich 1): weight -0.70
- Cbx5 (chromobox 5): weight -0.93
- Ubxn11 (UBX domain protein 11): weight -0.76
- Rmnd5a (required for meiotic nuclear division 5 homolog A): weight -0.74
- Tceal7 (transcription elongation factor A (SII)-like 7): weight -0.91
- Topaz1 (testis and ovary specific PAZ domain containing 1): weight -0.92
- Heatr9 (HEAT repeat containing 9): weight -0.57
- Ccdc14 (coiled-coil domain containing 14): weight -0.70
- Nubpl (nucleotide binding protein-like): weight -0.82
- Klhl13 (kelch-like 13): weight -1.65
- Sun2 (Sad1 and UNC84 domain containing 2): weight -0.81
- Slc22a13 (solute carrier family 22 (organic cation transporter), member 13): weight -0.38
